# SLC1A1

Organism: Homo sapiens
Source: CM4AI KOLF21J CRISPRi Gene Perturbation Atlas, Harmonizome

Up-regulated genes (277):
ABCA10, ABCB1, ABCB5, ABLIM3, ABO, ACBD3, ACTL10, ADGRD1, ALOX15B, ALS2CL, APBB3, APOBEC3G, ARHGAP20, ASB12, ATOH7, ATOX1, ATP5MGL, BACH2, BCKDK, BNC2, BTBD18, C16orf86, C16orf95, C17orf113, C19orf12,
C1orf210, C1QTNF12, C1R, C5, CASS4, CBFA2T3, CCDC163, CCDC194, CCDC70, CCDC83, CCNI2, CD96, CDH5, CDK20, CEACAM8, CEP295NL, CFAP119, CHRM1, CHRM4, CIMAP2, CIRBP, CIT, CLC, CLDN22, CLEC4D,
COL20A1, COL22A1, COL6A5, COL9A3, CORO1A, COX4I1, CPA1, CPHXL2, CPSF4L, CRYGN, CSRP3, CTAGE9, DDX43, DHRS2, DIO3, DLL4, DMAP1, DNAAF19, DNAAF6, DPEP1, DRC1, DUOXA1, DUSP15, EBF4, EGR2,
ERBB4, ERF, ERH, ERMN, ESPNL, EVPLL, F2RL3, F7, FAIM2, FAM20A, FANCI, FASTKD2, FGR, FMO2, FMO3, FOXA2, FOXN4, GABRA4, GAGE10, GET4, GJB3, GPHB5, GPR22, GPR62, GSTA2,
H2BC12, H4C12, HDHD5, HES4, HIPK3, HLA-DQB1, HOMER1, HP1BP3, HRH1, HSD17B10, HSD3B7, HTR3E, IL1R1, IMMP2L, INHBE, INPP5E, IPPK, IQSEC2, JAML, KCNB2, KCND1, KCNE1, KCNK3, KCNK9, KCNU1,
KIF12, KLHL3, KRT17, KRT8, LCP1, LGALS9, LRRC10B, LRSAM1, LRTM3, MARCHF10, MEDAG, MEIS1, MESP1, MMP10, MOB3C, MPPED2, MRLN, MRO, MTNR1B, MUCL1, MYBPHL, MYH15, NALF2, NFAM1, NIM1K,
NOTCH4, NT5C1B, NUTM2G, NXPH4, OLIG1, OPALIN, OR2I1, OR3A1, OR8A1, OVGP1, OXER1, P2RY2, PABPC1L2A, PADI3, PAK3, PARP10, PATL2, PAX5, PCDHGA3, PDE1B, PGA5, PGBD4, PGK1, PHOSPHO2-KLHL23, PIAS1,
PIGZ, PIPOX, PLAC1, PMCH, PMP22, PNMA8B, PNPLA1, PON3, PRCD, PRKCQ, PROC, PRP4K, PRPH2, PRRT1, PRSS55, PSD2, PSMA7, PTPRC, PVRIG, PYHIN1, RAD1, RASSF10, RBSN, REEP2, RIOX1,
RMDN1, RNASE1, RNF5, ROPN1L, RPS27, S100A10, S100A4, SCN1A, SCN2B, SCN3B, SCRT1, SDC4, SERPINA11, SERTM2, SLA, SLC16A3, SLC1A7, SLC22A2, SLC22A31, SLC26A3, SLC37A2, SLC38A3, SLC39A4, SLCO1B1, SLFN14,
SLPI, SMPX, SMTNL1, SNAP91, SPAM1, SPATA31H1, SPHKAP, SPINT4, SPMIP3, SPP2, ST8SIA2, STX11, SUCLG1, SUMO2, SYT5, SYTL4, TAFA1, TAFA2, TAS2R1, TBKBP1, TBX20, TCP10L, TENT5C, TEX48, TIAL1,
TLR7, TMEM132E, TMEM154, TMEM217, TMPRSS4, TMSB15C, TP53TG5, TRIM77, TSHR, TSPAN16, UFD1, UNC13B, USP6, USP6NL, VCX, VSX2, VWA1, WDR41, WNK4, WNT10B, WNT16, ZDHHC1, ZMYND10, ZNF540, ZNF564,
ZNF784, ZNF823
